CPC008 VCAP 6H-ncgc00185984-01-10.0
Homo sapiens, Enrichr library LINCS L1000 Chem Pert

Set type: genes differentially expressed after treatment with a drug or compound
Resource: https://clue.io/

Up-regulated or higher (15):
APOE, PTPRF, RETREG2, AKR1C1, CD84, MRPL19, IGFBP1, ADCY2, B4GALNT1, GP9, ARID5A, JPT2, BNIP3L, CCN2, ATXN7L1

Down-regulated or lower (15):
- BNIP3 (BCL2 interacting protein 3)
- CAPN9 (calpain 9)
- CHEK1 (checkpoint kinase 1)
- CLEC4A (C-type lectin domain family 4 member A)
- GJD2 (gap junction protein delta 2)
- GPATCH8 (G-patch domain containing 8)
- GYPA (glycophorin A (MNS blood group))
- IDH3B (isocitrate dehydrogenase (NAD(+)) 3 non-catalytic subunit beta)
- KCNK15 (potassium two pore domain channel subfamily K member 15)
- PATJ (PATJ crumbs cell polarity complex component)
- PDE6G (phosphodiesterase 6G)
- PPP2R5D (protein phosphatase 2 regulatory subunit B'delta)
- RASGRP2 (RAS guanyl releasing protein 2)
- WSB1 (WD repeat and SOCS box containing 1)
- ZNF821 (zinc finger protein 821)
